Set: Irinotecan (hydrochloride)_SNU-1
Species: Homo sapiens
Database: Harmonizome dataset Tahoe Therapeutics Tahoe 100M Perturbation Atlas
Description: Irinotecan (hydrochloride) perturbation in SNU-1 cell line (Tahoe Therapeutics)
Set type: drug perturbation
Association: gene-drug perturbation associations by differential expression of gene following drug perturbation
Measurement: gene expression by RNA-seq

Increased expression (100):
- HDAC9 (histone deacetylase 9)
- HSPA9 (heat shock protein family A (Hsp70) member 9)
- SRRM2 (serine/arginine repetitive matrix 2)
- SAMD4A (sterile alpha motif domain containing 4A)
- PDE4B (phosphodiesterase 4B)
- EEF2 (eukaryotic translation elongation factor 2)
- RPL3 (ribosomal protein L3)
- SSBP2 (single stranded DNA binding protein 2)
- EEF1A1 (eukaryotic translation elongation factor 1 alpha 1)
- CRIM1 (cysteine rich transmembrane BMP regulator 1)
- MSI2 (musashi RNA binding protein 2)
- ANKRD11 (ankyrin repeat domain 11)
- MDM2 (MDM2 proto-oncogene)
- GARS1 (glycyl-tRNA synthetase 1)
- CLIP1 (CAP-Gly domain containing linker protein 1)
- EZR (ezrin)
- ENO2 (enolase 2)
- ANK2 (ankyrin 2)
- PDGFC (platelet derived growth factor C)
- GBE1 (1,4-alpha-glucan branching enzyme 1)
- N4BP2L2 (NEDD4 binding protein 2 like 2)
- SESN2 (sestrin 2)
- MLLT10 (MLLT10 histone lysine methyltransferase DOT1L cofactor)
- BACH2 (BACH transcriptional regulator 2)
- ZNF292 (zinc finger protein 292)
- HNRNPA1 (heterogeneous nuclear ribonucleoprotein A1)
- MTHFD1L (methylenetetrahydrofolate dehydrogenase (NADP+ dependent) 1 like)
- PCBP2 (poly(rC) binding protein 2)
- DSCAM (DS cell adhesion molecule)
- RNF145 (ring finger protein 145)
- PPP1R15A (protein phosphatase 1 regulatory subunit 15A)
- BNIP3 (BCL2 interacting protein 3)
- VMP1 (vacuole membrane protein 1)
- PSAT1 (phosphoserine aminotransferase 1)
- LUC7L3 (LUC7 like 3 pre-mRNA splicing factor)
- RBMS3 (RNA binding motif single stranded interacting protein 3)
- PPP3CA (protein phosphatase 3 catalytic subunit alpha)
- EXT1 (exostosin glycosyltransferase 1)
- VEGFA (vascular endothelial growth factor A)
- CITED2 (Cbp/p300 interacting transactivator with ED-rich tail 2)
- MED13 (mediator complex subunit 13)
- RBPJ (recombination signal binding protein for immunoglobulin kappa J region)
- SLC7A11 (solute carrier family 7 member 11)
- ZFAND3 (zinc finger AN1-type containing 3)
- PPP2R2A (protein phosphatase 2 regulatory subunit Balpha)
- ASCC3 (activating signal cointegrator 1 complex subunit 3)
- MED13L (mediator complex subunit 13L)
- ANP32B (acidic nuclear phosphoprotein 32 family member B)
- HSPA8 (heat shock protein family A (Hsp70) member 8)
- AKAP9 (A-kinase anchoring protein 9)
- HDGF (heparin binding growth factor)
- NUP58 (nucleoporin 58)
- ANXA1 (annexin A1)
- WDR43 (WD repeat domain 43)
- SPTAN1 (spectrin alpha, non-erythrocytic 1)
- RAB27B (RAB27B, member RAS oncogene family)
- KMT2E (lysine methyltransferase 2E (inactive))
- SETD5 (SET domain containing 5)
- TNFRSF10B (TNF receptor superfamily member 10b)
- NFIA (nuclear factor I A)
- SLC38A2 (solute carrier family 38 member 2)
- PTEN (phosphatase and tensin homolog)
- IARS1 (isoleucyl-tRNA synthetase 1)
- PPM1L (protein phosphatase, Mg2+/Mn2+ dependent 1L)
- CREB5 (cAMP responsive element binding protein 5)
- LOC112694756 (uncharaterized LOC112694756)
- EIF1 (eukaryotic translation initiation factor 1)
- RBM33 (RNA binding motif protein 33)
- FAT1 (FAT atypical cadherin 1)
- ASNS (asparagine synthetase (glutamine-hydrolyzing))
- RPS12 (ribosomal protein S12)
- CTIF (cap binding complex dependent translation initiation factor)
- DDB2 (damage specific DNA binding protein 2)
- GNPDA1 (glucosamine-6-phosphate deaminase 1)
- APP (amyloid beta precursor protein)
- KTN1 (kinectin 1)
- ITSN1 (intersectin 1)
- OGT (O-linked N-acetylglucosamine (GlcNAc) transferase)
- PLXNA1 (plexin A1)
- MARS1 (methionyl-tRNA synthetase 1)
- SET (SET nuclear proto-oncogene)
- JMJD1C (jumonji domain containing 1C)
- TAF15 (TATA-box binding protein associated factor 15)
- ITGB1 (integrin subunit beta 1)
- LPP (LIM domain containing preferred translocation partner in lipoma)
- GATA6 (GATA binding protein 6)
- HSP90AB1 (heat shock protein 90 alpha family class B member 1)
- PNN (pinin, desmosome associated protein)
- EPS8 (EGFR pathway substrate 8, signaling adaptor)
- FHAD1 (forkhead associated phosphopeptide binding domain 1)
- NFE2L1 (NFE2 like bZIP transcription factor 1)
- HELZ (helicase with zinc finger)
- IBTK (inhibitor of Bruton tyrosine kinase)
- PREPL (prolyl endopeptidase like)
- RUSC2 (RUN and SH3 domain containing 2)
- BCLAF1 (BCL2 associated transcription factor 1)
- TNIP1 (TNFAIP3 interacting protein 1)
- REV3L (REV3 like, DNA directed polymerase zeta catalytic subunit)
- RBM26 (RNA binding motif protein 26)
- PRRC2C (proline rich coiled-coil 2C)

Decreased expression (100):
GAPDH VCL HSPA5 PTMA PKM ADAM10 NFAT5 HSP90B1 AHNAK SCD MINDY2 TPT1 SERPINB1 TNFRSF11B BMP10 CALM2 NBEA S100A6 HSP90AA1 STAT1 MYO5C SPRY4 HSPH1 RPL35A CD55
EML4 CCND1 IFI16 RPLP1 FOXP1 CAMKMT GLI3 DUSP6 DLG1 ACTG1 NAV2 ARL6IP1 RPS24 B3GALT1 TMSB4X SMNDC1 ALDH3A2 MKI67 HJURP TJP1 PRDX2 DIAPH2 RRBP1 OSMR HSPB1
ENO1 S100A4 AP3B1 RPS27A HMGB1 TOP2A LDHA CANX TAS2R14 ARL2BP RPL34 BMP2K FTL VDAC1 MYL12B IRF2BP2 TM4SF1 EIF4A2 KLF6 TOB1 THBD CACNB4 HNRNPA2B1 FHIT PFN1
PHLDA1 NFE2L2 PTGES3 S100A10 IFI6 CPED1 SP100 SDCBP LOXL3 IMMP2L ZBTB20 EVI5 TMEM263 MAN2A1 NQO1 IFITM1 IFITM3 RAB2A NPAS2 RPLP0 MZT1 CALM1 ABI1 CAP1 DPYD
